Organism: Homo sapiens
Source: Enrichr library LINCS L1000 Chem Pert
Set type: genes differentially expressed after treatment with a drug or compound
Resource: https://clue.io/

Up-regulated or higher (143):
TMSB15A, MME, CHI3L1, TPD52, MAFF, GAGE3, TMOD1, ACKR3, EPHX1, TSPAN7, ALB, EFEMP1, RAP2C, MT1X, SERPING1, STC1, CES1, ALDH5A1, TCF4, TTC3, PROS1, GPM6A, ADIRF, HEG1, TNNT1,
HLA-DQA1, SAT1, SHANK2, COL11A1, ADH1B, RNMT, PCOLCE2, STK26, AP3S1, FOSB, FOS, EIF5A, EGR1, GPR161, CCN1, NR4A1, MXRA7, ANKRD36B, BPIFA1, ENPP2, MT1M, ALDH6A1, ZNF423, RPS6KA2, GLUL,
CALD1, ALDH1A2, IFI6, GPNMB, CKB, TUBB2B, IGFBP3, FBLN1, SERPINA5, UGP2, MDFIC, VEGFA, ID2, AOX1, TNNC1, ATF3, PLS3, MEF2C, TMEM45A, ANXA5, COL5A2, SPRED2, SDC2, EMX2, CSRP2,
COL6A1, GADD45B, GULP1, ATP2C1, SH3BP5, CCL4, ASS1, COL9A3, SORBS2, IFITM1, MT1F, CFD, RAB31, BACE2, MEG3, NR4A2, REEP5, ANKRD10, YPEL5, EMP1, CFI, CCN2, RBP4, TPP1, IGFBP7,
SULF1, CALB1, CLU, TEK, CMAHP, FOLR1, SFRP4, HMGN5, CEP70, CBS, DMD, TFPI2, ECM1, RBP1, DNAJC6, LDOC1, SOD2, BCAT1, TMPRSS3, IL1R1, HDAC9, ASPN, MFAP5, CCL20, SEPTIN6,
SERPINF1, FHL1, PCDH9, ADAMTS1, SCGB2A1, NUPR1, BTG2, GUK1, ASAH1, F13A1, SCD5, AMOTL2, RAMP1, SLC6A8, TWIST1, TUSC3, ISYNA1, RUBCNL

Down-regulated or lower (106):
MRPS2, MRPL17, NUP62, SUV39H1, ATP1B1, CALML3, TXLNA, ITGA6, TIAM1, XBP1, JCHAIN, ADAM10, MYLK, IVNS1ABP, SERPINB5, PIP4K2B, RNPS1, PUF60, KAZN, SFN, NOL11, MAP7, NOC3L, RAE1, UBE2C,
ATF5, AURKA, SLC16A3, POLE2, TACSTD2, CCNA2, GPX2, TMEM97, LASP1, CXCL14, MCM3, FEN1, CLTC, CSE1L, IGKC, HOXA10, TIMM9, CSTF1, IPO7, EIF5A, NET1, LTF, PUM1, SOX9, IDI1,
DKK1, PSMD12, SF3B3, TMPO, IGFBP4, IGKV4-1, TOX3, CA12, AKR1B10, CDH1, TNFRSF1A, MALL, PPP3CA, AGR2, STK10, SPINK5, NOTCH2, NIPA2, TFF1, FCGBP, IGL, KRT18, KRT15, UBE2I, PLK1,
NOP56, TOP2A, H2AX, NOP16, ABCE1, SRSF1, CDC20, SLC52A2, EIF4E, SOX4, FBL, SCAND1, UNG, KPNA2, HMGCS1, PCNA, HSPA8, KLK6, GRWD1, RBM14, DNAJB1, USP22, IMP3, SPINK1, NUP85,
RPS11, TRAPPC3, CCNB2, MRPS30, RASA1, PSMD11

Gene set: LJP005 HT29 24H-CGP-60474-1.11
